Set: Response Hypoxic Pathway Inhibition GSE120675 3
Species: Homo sapiens
Database: Enrichr library RNAseq Automatic GEO Signatures Human
Study: GSE120675
Set type: genes differentially expressed between conditions of a GEO RNA-seq study

Up-regulated or higher (250):
GLTP GAPDH DDX41 PAQR7 RCOR2 CRYBB2P1 KDM3A CA12 TMEM45A KCTD16 VDAC1 C1QL1 TPBG LANCL3 C8orf58 RNF187 PIGA NAV1 KDM5B PLAGL1 IARS2 DARS1 PAM FZD8 TPI1
BNIP3 CA9 LINC03040 HDHD5 FGF11 GPT2 SMYD2 SH3BP2 CARHSP1 PGM1 KCTD11 SEC61G NOG ALDOA EPOP CD59 PDK3 PKM IGFBP3 TGFBR1 PLOD1 KCNK3 DNM2 ZDBF2 SLC6A8
ERO1A FOLR1 ANKRD37 SNTB1 HRH1 P4HA1 ARLN PLP2 TMEM47 TXNDC17 TLCD3A XPNPEP1 PLOD2 LIMCH1 DAB2 AK4 PFKP KCNMB4 CELF2 MTFP1 SYT12 BNIP3L ENO2 SFXN3 HK1
FN1 SLC1A1 ORAI3 RAB20 SCARB1 NUDT18 CAVIN3 KIAA2013 PTTG1IP EGLN3 LZTS2 SNX33 CFAP410 LOXL2 ATP1B1 AK4P1 AOX1 DDIT4 VKORC1 PDE2A RBPJ UAP1L1 ANO7 ARPC2 CCDC107
TFR2 PIK3C3 TNIP1 GYS1 PRUNE2 ADSS1 BAIAP3 SDAD1P1 PIK3IP1 GPR146 MUC1 ALKBH5 RLF PGAM1 MOB3A TMSB10 CFAP20DC SFMBT2 BHLHE40 QSOX1 RAB40C RRAGA MXI1 PLXND1 EIF4H
WDR54 TTYH3 HK2 PDE4C FZD1 A4GALT MTHFD1L FADS2 LDHA CDK2AP1 IFT70A SLC16A3 ZNF395 LNPK ERRFI1 OAZ2 GBE1 ACAT2 ARHGAP45 VEGFA EDEM1 CAV1 SEMA4B POFUT4 C11orf86
PPP2R5B GPI NOL3 S100A4 EFNA3 BMAL1 NEDD4L GRB10 ADM ARL10 PPP1R3C ITGA5 DIPK2A BPNT2 PRDX2 LPIN1 P4HB APLN ENO1 LYPD1 CCNG2 STARD4 METTL26 RIOK3 RP11-61L23.2
ACSS2 TES BMPER HILPDA LDHAP4 DDT ATG9A MIMS1 TCAF2 CEP250 PFKL INSIG1 ARHGEF37 DUSP3 SLC2A1 PPP1R3G MAFF IKBIP RIMKLA MIF SPAG4 CITED2 PGK1 KDM4C WDR45B
YEATS2 ANKZF1 EGLN1 PPME1 CXCL16 RNMT UGP2 RAB6A PFKFB4 ALDOC ARFGEF3 ADORA2B MAP2K1 SLC35E1 BZW1P2 NDRG1 FAM162A PFKFB3 VLDLR LGALS8 BTG1 PDK1 SLC38A5 DUSP9 SAP30
NCKIPSD PTPRB STS EBP PPFIA4 TBC1D9B MALL OXSR1 CMB9-22P13.1 FOSL2 DHX32 C2orf72 SLC2A3 DPYSL2 SNTA1 STC2 CAST BZW1 IER3 MPI LONP1 ZNF292 P4HA2 LOX KDM4B

Down-regulated or lower (250):
AARS2, ABCC5, ACCS, AFG3L1P, AGAP6, AHSA2P, ALDH3A2, ALG6, ARAP3, ARHGAP33, ATG16L2, BCL2, BCS1L, BLTP3A, C17orf75, C9orf72, CAD, CAPRIN2, CBX4, CBX6, CCDC150, CCDC77, CDAN1, CDC25B, CDK10,
CDK5RAP3, CDKN2AIP, CEP164, CEP78, CEP85, CHKB, CHORDC1, CHTF18, CLCN2, CLK2, CLUHP3, CPT1A, CSAD, CTC-295J13.3, CTU2, CYB5R5, DFFA, DHRS11, DIS3L, DLX2, DUSP2, DYNC1LI2, EEF2KMT, EID3, EIF2B3,
EIF4A2, EME2, ENDOD1, ENGASE, ERMARD, ETFDH, FAM111A, FAM219B, FAN1, FBF1, FDXACB1, FECH, FERMT1, FHOD1, FNBP4, FOXA1, GABRE, GALT, GBA1LP, GBA2, GCLM, GEMIN5, GK5, GPCPD1, GPD1L,
GPHRB, GSR, GTF2H2, GTF3C3, HABP4, HDAC10, HECW1, HELZ2, HEMK2, HERC2P2, HERC2P9, HGH1, HIBCH, HSPA1B, HTRA3, ID1, IRAK1BP1, JMJD7-PLA2G4B, KAT2A, KDM1B, KHDC4, KIAA0586, KRI1, L3MBTL1, LENG8,
LLGL2, LSG1, LTBR, LUC7L, LZTR1, MAFG, MAN2A2, MAN2C1, MANSC1, MARS2, MAT2A, MDM4, ME2, MED12, METTL3, MLKL, MPP3, MRNIP, MSH5, MSTO1, MT-ND1, MTERF2, MTERF3, MTRR, NABP1,
NBEAL2, NBPF15, NDOR1, NEU3, NLRP1, NOL6, NOL9, NOP2, NOP9, NPIPA1, NQO2, NSUN5P1, NSUN5P2, OSGEP, OTUD6B, PABPC1L, PAQR3, PDCD11, PEX1, PFN1P2, PHYKPL, PIF1, PILRB, PLEKHM1P1, PNKP,
POLG2, POLR1B, POLR2J3, POLR3E, PRMT3, PRPF38B, PUM3, RABEPK, RABGGTB, RABL2A, RAD52, RBM19, RBM45, RBM5, RBM6, RGL3, RHBDF2, RIOX2, RNF166, RNPC3, RP11-22B23.1, RPL32P3, RPUSD3, RRN3P1, RRP12,
RRP7BP, RRP9, RSAD1, RSRP1, RUFY3, RXYLT1, SAMD11, SCFD2, SCLY, SENP3-EIF4A1, SERF1B, SETD1B, SETD6, SETDB2, SFI1, SKA1, SLC12A9, SLC25A16, SLC25A20, SLC25A27, SLC39A11, SLC47A1, SLC48A1, SLC4A7, SLC5A6,
SLC9B2, SPOUT1, SRXN1, STAG3, STAG3L2, STAG3L3, STAG3L5P, STAT2, STK36, STRIP1, SUGP2, SUOX, TAF12, TAF4, TBC1D30, TBCK, TCHP, TEP1, TLR3, TMCO6, TMEM116, TMEM131L, TMEM181, TMT1A, TONSL,
TSEN2, TUBGCP6, USP20, UTP15, UTP6, VAMP1, VMP1, VPS54, WASH5P, WASH6P, WDR3, WDR35, WDR5B, WDR91, YJU2B, YTHDC2, ZBTB48, ZCCHC8, ZNF276, ZNF30, ZNF621, ZNF641, ZNF692, ZNF767P, ZNRF3
